Gene set: LJP006 MDAMB231 24H-AS-605240-0.12
Species: Homo sapiens
Database: Enrichr library LINCS L1000 Chem Pert
Set type: genes differentially expressed after treatment with a drug or compound
Resource: https://clue.io/

Up-regulated or higher (14):
- ABHD4 (abhydrolase domain containing 4, N-acyl phospholipase B)
- CEMIP (cell migration inducing hyaluronidase 1)
- FZD2 (frizzled class receptor 2)
- GATA3 (GATA binding protein 3)
- H2AC25 (H2A clustered histone 25)
- HOXC6 (homeobox C6)
- MAST2 (microtubule associated serine/threonine kinase 2)
- MATN2 (matrilin 2)
- MYL9 (myosin light chain 9)
- PALLD (palladin, cytoskeletal associated protein)
- RAB11FIP1 (RAB11 family interacting protein 1)
- SGCB (sarcoglycan beta)
- TAGLN (transgelin)
- TTC39A (tetratricopeptide repeat domain 39A)

Down-regulated or lower (36):
- SOX9 (SRY-box transcription factor 9)
- STX1A (syntaxin 1A)
- LMO3 (LIM domain only 3)
- KRT14 (keratin 14)
- RPS4Y1 (ribosomal protein S4 Y-linked 1)
- PHLDA1 (pleckstrin homology like domain family A member 1)
- NT5E (5'-nucleotidase ecto)
- NPTX1 (neuronal pentraxin 1)
- CP (ceruloplasmin)
- SPINK5 (serine peptidase inhibitor Kazal type 5)
- TM4SF1 (transmembrane 4 L six family member 1)
- EPHA3 (EPH receptor A3)
- DUSP6 (dual specificity phosphatase 6)
- MARCKS (myristoylated alanine rich protein kinase C substrate)
- MMP1 (matrix metallopeptidase 1)
- GUCY1A1 (guanylate cyclase 1 soluble subunit alpha 1)
- FZD1 (frizzled class receptor 1)
- CHST15 (carbohydrate sulfotransferase 15)
- SNAP25 (synaptosome associated protein 25)
- SFN (stratifin)
- PLAT (plasminogen activator, tissue type)
- DEFB1 (defensin beta 1)
- TSPAN13 (tetraspanin 13)
- DNAJC12 (DnaJ heat shock protein family (Hsp40) member C12)
- HPGD (15-hydroxyprostaglandin dehydrogenase)
- CD58 (CD58 molecule)
- SLAMF7 (SLAM family member 7)
- HNMT (histamine N-methyltransferase)
- LST1 (leukocyte specific transcript 1)
- SPARCL1 (SPARC like 1)
- S100A9 (S100 calcium binding protein A9)
- NNMT (nicotinamide N-methyltransferase)
- CASP1 (caspase 1)
- CXCL14 (C-X-C motif chemokine ligand 14)
- NTRK2 (neurotrophic receptor tyrosine kinase 2)
- PTPRN2 (protein tyrosine phosphatase receptor type N2)
